# Liver RNA M42 Module (Lightcyan1) PMID26900923

Organism: Mus musculus
Source: Enrichr library HDSigDB Mouse 2021
Set type: gene signatures collected for Huntington's disease research
Resource: https://www.hdinhd.org/

Genes (141):
- Elmo3 (engulfment and cell motility 3)
- Rnf167 (ring finger protein 167)
- Tk2 (thymidine kinase 2, mitochondrial)
- Asgr2 (asialoglycoprotein receptor 2)
- Rpl22 (ribosomal protein L22)
- Gmnn (geminin)
- Gnb2 (guanine nucleotide binding protein (G protein), beta 2)
- Ribc1 (RIB43A domain with coiled-coils 1)
- Gas1 (growth arrest specific 1)
- Slc12a9 (solute carrier family 12 (potassium/chloride transporters), member 9)
- Sephs2 (selenophosphate synthetase 2)
- Cdo1 (cysteine dioxygenase 1, cytosolic)
- Tlcd1 (TLC domain containing 1)
- Btbd2 (BTB domain containing 2)
- Frg1 (FSHD region gene 1)
- Nsmce2 (NSE2/MMS21 homolog, SMC5-SMC6 complex SUMO ligase)
- Ebpl (emopamil binding protein-like)
- Tead3 (TEA domain family member 3)
- Aatf (apoptosis antagonizing transcription factor)
- Sptssa (serine palmitoyltransferase, small subunit A)
- Ctsa (cathepsin A)
- Gas2 (growth arrest specific 2)
- Akip1 (A kinase interacting protein 1)
- Eola1 (endothelium and lymphocyte associated ASCH domain 1)
- Anxa4 (annexin A4)
- Tulp2 (TUB like protein 2)
- Rab11b (RAB11B, member RAS oncogene family)
- Scnn1a (sodium channel, nonvoltage-gated 1 alpha)
- Abtb1 (ankyrin repeat and BTB domain containing 1)
- Ankrd16 (ankyrin repeat domain 16)
- Dcps (decapping enzyme, scavenger)
- Qtman (queuosine-tRNA mannosyltransferase)
- Nrn1 (neuritin 1)
- Cmtm8 (CKLF-like MARVEL transmembrane domain containing 8)
- Tmem9 (transmembrane protein 9)
- Snx21 (sorting nexin family member 21)
- Stau2 (staufen double-stranded RNA binding protein 2)
- Sult1c2 (sulfotransferase family, cytosolic, 1C, member 2)
- Cdkn1c (cyclin dependent kinase inhibitor 1C)
- C2cd2 (C2 calcium-dependent domain containing 2)
- Fmo4 (flavin containing monooxygenase 4)
- Ube2i (ubiquitin-conjugating enzyme E2I)
- Fbxl12 (F-box and leucine-rich repeat protein 12)
- Ring1 (ring finger protein 1)
- Gstt2 (glutathione S-transferase, theta 2)
- Ctf1 (cardiotrophin 1)
- Pank4 (pantothenate kinase 4)
- Hyi (hydroxypyruvate isomerase (putative))
- Rhbdd3 (rhomboid domain containing 3)
- Cln3 (CLN3 lysosomal/endosomal transmembrane protein, battenin)
- Abcc6 (ATP-binding cassette, sub-family C member 6)
- Setd3 (SET domain containing 3)
- Tgds (TDP-glucose 4,6-dehydratase)
- Naga (N-acetyl galactosaminidase, alpha)
- Mapk3 (mitogen-activated protein kinase 3)
- Coro1b (coronin, actin binding protein 1B)
- Gtf3c2 (general transcription factor IIIC, polypeptide 2, beta)
- Sirt7 (sirtuin 7)
- Gstm7 (glutathione S-transferase, mu 7)
- Tbc1d17 (TBC1 domain family, member 17)
- Calcoco1 (calcium binding and coiled coil domain 1)
- Tmem143 (transmembrane protein 143)
- Ap5z1 (adaptor-related protein complex 5, zeta 1 subunit)
- Xrcc1 (X-ray repair complementing 1)
- Adam11 (a disintegrin and metallopeptidase domain 11)
- Slc35b2 (solute carrier family 35, member B2)
- Fbxl4 (F-box and leucine-rich repeat protein 4)
- Prkra (protein kinase, interferon inducible double stranded RNA dependent activator)
- Aqp8 (aquaporin 8)
- Slc26a4 (solute carrier family 26, member 4)
- Ocel1 (occludin/ELL domain containing 1)
- Rsrp1 (arginine/serine rich protein 1)
- Casp6 (caspase 6)
- Stard7 (StAR related lipid transfer domain containing 7)
- Pan2 (PAN2 poly(A) specific ribonuclease subunit)
- Lsm14b (LSM family member 14B)
- Kiz (kizuna centrosomal protein)
- Mterf4 (mitochondrial transcription termination factor 4)
- Ppm1b (protein phosphatase 1B, magnesium dependent, beta isoform)
- Mrps9 (mitochondrial ribosomal protein S9)
- Cd82 (CD82 antigen)
- Chrac1 (chromatin accessibility complex 1)
- Camk1d (calcium/calmodulin-dependent protein kinase ID)
- Ccndbp1 (cyclin D-type binding-protein 1)
- Map2k7 (mitogen-activated protein kinase kinase 7)
- Med30 (mediator complex subunit 30)
- Triobp (TRIO and F-actin binding protein)
- Meiob (meiosis specific with OB domains)
- Ddx59 (DEAD box helicase 59)
- Tmub2 (transmembrane and ubiquitin-like domain containing 2)
- Neurl2 (neuralized E3 ubiquitin protein ligase 2)
- Pde6c (phosphodiesterase 6C, cGMP specific, cone, alpha prime)
- Pde4c (phosphodiesterase 4C, cAMP specific)
- Adrb3 (adrenergic receptor, beta 3)
- Chchd5 (coiled-coil-helix-coiled-coil-helix domain containing 5)
- Pstk (phosphoseryl-tRNA kinase)
- Tmem201 (transmembrane protein 201)
- Vldlr (very low density lipoprotein receptor)
- Elovl5 (ELOVL fatty acid elongase 5)
- Fbxo3 (F-box protein 3)
- Idh2 (isocitrate dehydrogenase 2 (NADP+), mitochondrial)
- Ppp1cc (protein phosphatase 1 catalytic subunit gamma)
- Fbxo7 (F-box protein 7)
- Mgst3 (microsomal glutathione S-transferase 3)
- Pgrmc2 (progesterone receptor membrane component 2)
- Acsl5 (acyl-CoA synthetase long-chain family member 5)
- Abraxas1 (BRCA1 A complex subunit)
- Nr1h2 (nuclear receptor subfamily 1, group H, member 2)
- Dmwd (dystrophia myotonica-containing WD repeat motif)
- Pmf1 (polyamine-modulated factor 1)
- Cutc (cutC copper transporter)
- Tmem203 (transmembrane protein 203)
- Adamts7 (ADAM metallopeptidase with thrombospondin type 1 motif 7)
- Xpa (xeroderma pigmentosum, complementation group A)
- Rnf103 (ring finger protein 103)
- Il18 (interleukin 18)
- Dnajc7 (DnaJ heat shock protein family (Hsp40) member C7)
- Lipc (lipase C, hepatic type)
- Rd3 (retinal degeneration 3)
- Aspg (asparaginase)
- Gpn3 (GPN-loop GTPase 3)
- Cisd1 (CDGSH iron sulfur domain 1)
- Acp6 (acid phosphatase 6, lysophosphatidic)
- Dlat (dihydrolipoamide S-acetyltransferase)
- Stk25 (serine/threonine kinase 25 (yeast))
- Gstm2 (glutathione S-transferase, mu 2)
- Chrna4 (cholinergic receptor, nicotinic, alpha polypeptide 4)
- Adprm (ADP-ribose/CDP-alcohol diphosphatase, manganese dependent)
- Polg2 (polymerase (DNA directed), gamma 2, accessory subunit)
- Gabbr2 (gamma-aminobutyric acid type B receptor subunit 2)
- Dedd2 (death effector domain-containing DNA binding protein 2)
- Sucnr1 (succinate receptor 1)
- Cenpv (centromere protein V)
- Hmg20a (high mobility group 20A)
- Gstm5 (glutathione S-transferase, mu 5)
- Plpbp (pyridoxal phosphate binding protein)
- Pls3 (plastin 3 (T-isoform))
- Slc2a9 (solute carrier family 2 (facilitated glucose transporter), member 9)
- Arrdc1 (arrestin domain containing 1)
- Btbd6 (BTB domain containing 6)
- Slc4a9 (solute carrier family 4, sodium bicarbonate cotransporter, member 9)

Study: PMID:26900923
